Set: CRCGN015_MCF10A.WT.HP_24H:K04
Species: Homo sapiens
Database: Harmonizome dataset Carcinogenome Chemical Perturbation Carcinogenicity Signatures
Description: dimethoxane 98.8 um perturbation at 24 h in MCF10A.WT.HP (Carcinogenome)
Set type: small molecule perturbation
Association: gene-small molecule perturbation associations by differential expression of gene following small molecule perturbation
Measurement: gene expression by L1000 assay

Increased expression (13):
- MAMLD1 (mastermind like domain containing 1)
- STIMATE (STIM activating enhancer)
- CERK (ceramide kinase)
- TBX2 (T-box transcription factor 2)
- ZMIZ1 (zinc finger MIZ-type containing 1)
- CENPE (centromere protein E)
- SATB1 (SATB homeobox 1)
- PDIA5 (protein disulfide isomerase family A member 5)
- ZNF589 (zinc finger protein 589)
- AGR2 (anterior gradient 2, protein disulphide isomerase family member)
- CCNA1 (cyclin A1)
- TMEM248 (transmembrane protein 248)
- BABAM2 (BRISC and BRCA1 A complex member 2)

Decreased expression (35):
- WASHC5 (WASH complex subunit 5)
- DYNLT3 (dynein light chain Tctex-type 3)
- GDF15 (growth differentiation factor 15)
- S100A8 (S100 calcium binding protein A8)
- ISOC1 (isochorismatase domain containing 1)
- TM9SF3 (transmembrane 9 superfamily member 3)
- OXA1L (OXA1L mitochondrial inner membrane insertase)
- DNAJA3 (DnaJ heat shock protein family (Hsp40) member A3)
- SLC35F2 (solute carrier family 35 member F2)
- CRK (CRK proto-oncogene, adaptor protein)
- RGS2 (regulator of G protein signaling 2)
- SCYL3 (SCY1 like pseudokinase 3)
- BID (BH3 interacting domain death agonist)
- TIMP1 (TIMP metallopeptidase inhibitor 1)
- TUBA4A (tubulin alpha 4a)
- TMEM184C (transmembrane protein 184C)
- ATF5 (activating transcription factor 5)
- NABP2 (nucleic acid binding protein 2)
- SGK1 (serum/glucocorticoid regulated kinase 1)
- TKT (transketolase)
- TRIB3 (tribbles pseudokinase 3)
- LOC124905743 (low affinity immunoglobulin gamma Fc region receptor III-B)
- MAGT1 (magnesium transporter 1)
- GLTP (glycolipid transfer protein)
- MMS19 (MMS19 cytosolic iron-sulfur assembly component)
- HINFP (histone H4 transcription factor)
- SYNGR3 (synaptogyrin 3)
- REXO2 (RNA exonuclease 2)
- LORICRIN (loricrin cornified envelope precursor protein)
- ROS1 (ROS proto-oncogene 1, receptor tyrosine kinase)
- TPGS1 (tubulin polyglutamylase complex subunit 1)
- C8A (complement C8 alpha chain)
- RND1 (Rho family GTPase 1)
- HPS6 (HPS6 biogenesis of lysosomal organelles complex 2 subunit 3)
- HSF2BP (heat shock transcription factor 2 binding protein)
